Organism: Mus musculus
Source: Enrichr library Disease Perturbations from GEO
Set type: genes differentially expressed in disease samples or models against controls
Resource: http://www.ncbi.nlm.nih.gov/geo/

Up-regulated or higher (258):
Utp20, Hmgn1, Rps20, Fus, Ppp1ca, Glud1, Ect2, Atp5f1c, Lamp1, Ndufb6, Gm13363, Cyc1, Afp, Nptn, Tnnc1, Ciao2b, Fnta, Psmb7, Gm8203, Lrrfip1, Mapk1ip1l, Rpl11, Rpl15, Mdk, Eif4g1,
Sec23a, Trp53inp1, Prmt1, Ssr3, Rpl28, Hsp90aa1, Eda2r, Sh3bgrl, Ifrd1, Ndufs2, Eif4a2, Hpcal1, Actr3, Pgrmc1, Dact1, Nudcd2, Eif1, Perp, Bhlhb9, Myh6, Oaz1, Rplp2, Nucleolin, Rps19, Dis3,
Slc19a2, Jpt2, Dhx15, Hspd1, Psma3, Apoa1, Marcks, Rpl38, Serpine2, Tnni1, Skp1, Pcbd1, Eef1b2, Rps9, Rps13, LOC100503721, LOC100504949, Myl7, Rps4x, Uqcrb, Arl1, Serpinh1, Plk2, Snrpe, Ifitm1,
Actc1, Bex1, Arg1, Emb, Eif3f, Ndufa9, Pmaip1, Id2, Cnbp, Clptm1l, Rbm7, Mad2l1, Pmpcb, U2af1, Rps27a, Ctnnb1, Psma2, 2310007O11Rik, Atp5f1b, Ttr, Rrp15, Ccng1, Rplp1, Prpf19, Taf9-ps,
Bloc1s2, H2ac23, Ppp1cc, Srsf1, Ddias, Cacybp, Gm12191, Kpna2, Ppp4r1, Ndufa13, Mpzl1, Nop58, Cd24a, Cdc34, Gja1, Slc16a1, Rbms1, Ndufa1, Tuba1b, Zmat3, Cycs, Hnrnpdl, Apoe, Nifk, Actb,
Snrnp40, Tnnt2, Alkbh5, Wdr3, Gm4076, Arglu1, Sp3, Cd81, Dcxr, Srsf2, Serbp1, Stt3a, Prpf8, Snrpg, Nme2, Snhg1, Rps25, Supt16, Hnrnpa2b1, Mak16, Clta, Zwilch, Gm2710, Plagl1, Selenop,
Rps6-ps4, Eef1a1, Rps27l, Laptm4b, Prdx1, Ndufs1, Rpl9, Wtap, Cd164, Zbtb35, Xpo1, Gm5643, Mmp2, Sf3b1, Rab7, Mrfap1, Sulf2, Mtx2, Eif5a, Odc1, Dnajc7, Hnrnpab, Psmb4, Morf4l2, Hnrnpa3,
Rps3a1, Rps5, Cbx3, Ddit4, Vapa, Rpl31-ps12, Acta2, Arf1, Cse1l, Srp72, Rrs1, Pip4p2, Psrc1, Ube2e1, Gm5805, Npm1, Dhx9, Vim, Tomm20, Mt2, Abhd4, Clint1, Cers5, Adh5, Ddx39b,
Aen, AW209491, Clns1a, Ddx3y, Gm11847, Rps11, Rpn2, Eif3i, Rpl3, Cct6a, Hat1, Ybx1, Rplp0, Pabpc1, Anp32b, Eif4g2, Slc25a3, Pcbp1, Rps16-ps2, Tubb5, Rpl41, Hspa8, Nedd4, Bax, Nucks1,
Hmgn2-ps1, Dsp, Rpl26, Gm19579, Clk1, Ywhaq, Hnrnpf, GM20253, P4hb, Rbbp7, Rpl7, Spink1, Pbrm1, Minpp1, Ptbp1, Rabggtb, Eif3e, Gcsh, Hmgb1, Ei24, Psma5, Ptma, Pdia3, Cdkn1a, Snx17,
Rpl17, Rpsa, Marchf5, Eif3j1, Srsf5, Tmem47, Tmco1, Gm13430

Down-regulated or lower (342):
2410004B18Rik, A430005L14Rik, Adprh, Ahcy, AK010878, Akap11, Akirin2, Akr1a1, Aldh9a1, Aldoa, Anp32a, Anp32e, Ap1m1, Apex1, Aplp2, Arfip1, Arhgdia, Arl6ip4, Atad2b, Atp5f1d, Atp5f1e, Atp5pf, BC094435, Bccip, Bex2,
Bex3, Birc5, Bltp2, Bnip3, Bnip3l, Bod1, Brca2, Brd4, Ca2, Cadm1, Ccdc50, Ccna2, Ccnb2, Ccne1, Cct2, Cdc6, Cdca5, Cdk2ap1, Cdk4, Cdkn1c, Cept1, Chchd2, Cited2, Cks2, Cops9,
Coq7, Cox4i1, Cox6a1, Cox6b1, Cox7a2l, Crabp1, Crabp2, Crmp1, Cst3, Cth, Cyb5a, Cyp26a1, Dbi, Dctpp1, Ddah2, Ddb1, Denr, Dap3, Dmac1, Dnmt1, Dpysl2, E2f5, Ehmt1, Eid2, Eif2s3x,
Eif3a, Eif3d, Eif3k, Eif4b, Elp2, Emg1, Erdr1x, Erh, Exosc7, Faap20, Fabp5, Fam162a, Fau, Fen1, Fnbp1l, Galk1, Gar1, Gars1, Gas1, Gipc1, Glrx5, Glyr1, Gm10335, Gm10709, Gm12481,
Gm16374, GM19420, GM19558, Gm6402, Gm9790, Gng5, Gnpat, Golm1, Gpi1, Gpx4, Gsta4, Gstm5, Gstp1, H2az1, H2az2, H4c3, Hax1, Hba-a2, Hba-x, Hbb-bh1, Hbb-y, Hdgf, Higd2a, Hint1, Hk2,
Hmga1b, Hmgcs1, Hnrnpu, Hoxb5os, Idh3g, Ifitm2, Ift74, Igf2bp2, Igfbp2, Irs1, Irs4, Irx3, Klhdc3, Krtcap2, Lamtor1, Ldha, Lig1, Llgl1, LOC100048552, LOC100048884, LOC100503055, LOC630855, Lonp1, Lpcat1, Lrrc58,
Lsm3, Lsm4, Lsm8, Lypla2, Macroh2a1, Manf, Map1lc3a, Map2k1, Morf4l1, Mrpl2, Mrpl28, Mrps18c, Mrps21, Msn, Mtap, Mtch1, Mthfd2, Naca, Ncapg, Ndufa2, Ndufa3, Ndufb11, Ndufc1, Ndufs6, Ndufs7,
Ndufv2, Ndufv3, Nfyc, Nono, Npc2, Nr2f1, Nrip2, Nsfl1c, Nt5dc2, Nup62, Ogfr, Id3, Otx2, Pabpc4, Pabpn1, Paip2, Pbdc1, Pcbp4, Pcna, Pdcd5, Pde3b, Pebp1, Pex14, Pfdn6, Pfkl,
Pgam1, Pgd, Phf5a, Pik3cd, Pkm, Plk1, Pnp, Pold1, Pold2, Polr2c, Polr2f, Polr2i, Polr2l, Ppa1, Ppib, Ppid, Ppil1, Ppm1g, Ppp2r1a, Prelid1, Prim1, Prom1, Psma4, Psma7, Psmb5,
Psmd12, Psmd14, Psmd3, Ptov1, Ptprf, Ptrh2, Pus7, Rab18, Ranbp1, Rap1b, Rbmxl1, Rbx1, Rcc2, Rnf145, Rnf149, Rnf44, Rnps1, Romo1, Rpl13, Rpl17-ps10, Rpl22l1, Rpl31, Rpl36, Rpl36al, Rpl36a, Rpl37a,
Rpl37rt, Rpl39-ps1, Rpl7a, Rpp25l, Rps10, Rps12, Rps14, Rps15a, Rps18-ps6, Rps23, Rps27rt, Rps29, Rps6-ps2, Rrp9, Rtn3, Ruvbl2, Rxrb, Sall2, Samhd1, Sap18b, Scd2, Sec11a, Sec23b, Sec61g, Selenow,
Sema3f, Septin11, Septin9, Serf2, Serp1, Sf3a2, Sf3b4, Sf3b5, Sfr1, Sfrp2, Sgo2a, Shcbp1, Siva1, Slc25a39, Snhg8, Snrnp25, Snrpa, Snrpd2, Snrpd3, Acat2, Sox2, Spc24, Srm, Srp14, Srrt,
Stmn1, Sumo2, Syce2, Taf10, Taf13, Tbca, Tceal9, Tcf15, Tcfl5, Tcl1b3, Tdg, Tecr, Tfg, Timeless, Timm13, Timm8b, Tipin, Tma7, Tmem132a, Tmsb10, Tmsb4x, Tnpo1, Tpi1, Tpm4, Trim28,
Trip6, Trmt112, Tuba1a, Txn1, Ubb-ps, Ube2c, Ugdh, Uhrf1, Urod, Usp39, Wdr45b, Xist, Ywhah, Zc3hav1l, Zdhhc14, Zkscan17

Gene list: Treacher Collins syndrome DOID-2908 mouse GSE10167 sample 480
Study: GSE10167
